Gene set: AE-06-JY57_1uM
Species: Homo sapiens
Database: Harmonizome dataset NIBR DRUG-seq U2OS MoA Box Gene Expression Profiles
Description: Dose=1uM, Argyrin B, Inhibitor of mitochondrial translation targeting GFM1 (Novartis, 9940787)
Link: https://pubchem.ncbi.nlm.nih.gov/compound/9940787
Set type: drug perturbation
Association: gene-drug perturbation associations by differential expression of gene following drug perturbation
Measurement: gene expression by RNA-seq

Increased expression (11):
- CSNK2B (casein kinase 2 beta)
- CLTA (clathrin light chain A)
- THOC6 (THO complex subunit 6)
- RPL41 (ribosomal protein L41)
- DTYMK (deoxythymidylate kinase)
- UBA52 (ubiquitin A-52 residue ribosomal protein fusion product 1)
- ATF3 (activating transcription factor 3)
- RPL36 (ribosomal protein L36)
- EIF4EBP1 (eukaryotic translation initiation factor 4E binding protein 1)
- MT1E (metallothionein 1E)
- RPS18 (ribosomal protein S18)

Decreased expression (3):
LRRC57 LRRC37B ELAC2
